Organism: Homo sapiens
Source: Enrichr library RNAseq Automatic GEO Signatures Human
Set type: genes differentially expressed between conditions of a GEO RNA-seq study

Up-regulated or higher (250):
MICAL2 GRHL2 SPECC1L DERA SYBU UBC CAPN7 ELOA IMPDH1 RERE COPZ1 KMT2A DLX1 AZGP1 TMEM131L SPATA13 KLF4 SORL1 IL20RA RPS8 NCEH1 NOB1 LY6E FKBP10 CLMN
MTMR9 SAT1 NAP1L4 FBL SLC43A3 ALDH1L2 SPRED2 RPL14 RPS11 UNG GNPTAB ANKRD11 DIXDC1 SHMT2 TUBA1B PXN TUBB FLNB TBC1D14 TP53I11 RAN RPL4 CENPN RPL6 PDPK1
CHMP7 GINS2 FJX1 NIPAL3 VPS37B SF3B3 RPS26 PTPRJ KCNB1 PPARGC1B DNAJB4 COX4I1 CYB5B RPL8 CD44 KIAA0232 PSAT1 NCOA5 NDUFB9 DMD ACOX2 KMT2D ATXN7L3B USP10 SERINC5
RACK1 PATZ1 H3-3B RPL41 BFAR SCD RPS6 HMGXB3 VASP MYL6 ELL2 UBA52 LARP1 CFAP20 FZD5 TMBIM1 ATP10A TUBA1C ACSL1 BCL2L1 AARS1 HIPK2 RPL7A AKAP13 DYNC1H1
SRGAP1 HEG1 MAST4 HMGB3 RPLP0 CTSH TP53I3 SLC5A6 RPS10 COPRS ST3GAL4 CDC42EP3 NXN FRK ATXN1L NACA NOTCH2 HUWE1 VCL CYFIP2 ATP1A1 RREB1 NEK6 PTTG1 ACOT2
NFKBIA SEC14L2 DUSP14 GNA12 KANK1 MEAF6 P4HA2 EP400 VDR NBPF19 TUBA1A ARHGAP17 RCAN1 EXT1 ZNF512 CTDSPL TMEM268 MYO1B PA2G4 ACER2 AK4 FLNA ARHGAP32 TENT5B TACC2
RPS18 RPL13 ARHGEF26 PCBP2 C9orf152 CSRNP1 FAM107B ZNRF1 GRB10 SAMD4A ERC1 TNS3 AGO2 PPL RPS3 ITSN1 INHBB RIPK4 CMTM7 CAMSAP1 KIF20A PHF8 NXPE3 CDK4 KREMEN1
CCN1 ATP5F1B RPSA FKBP5 HTT CREB3L2 LDHA HILPDA HLA-B SERPINA6 ARF6 QSOX1 RPS4X CTDSP2 GLG1 ENDOD1 EEF1A1 KARS1 RNF144B TSC22D3 RPL37 TANC2 MID1 MCAM SLC25A3
SSRP1 MYO10 F2RL1 PALMD DSP KRT80 ZDHHC7 YWHAH TMEM229B DUSP16 SH2D4A TSC22D2 ERRFI1 NET1 ST3GAL1 FCHSD2 EEF1G SUSD6 MIDEAS ATP5MC2 PSMB2 RPL32 TADA2B GPSM2 AFF1
PXYLP1 CDC20 DOP1B PFKFB3 EIF4A1 CDYL2 TNFRSF10A RHOBTB2 CS TLE1 MARVELD3 FDFT1 TMSB4X SLC1A4 UBR4 ZFHX3 KLF13 NBPF14 CALD1 AHNAK MAFB GPR161 TNFRSF21 FGFR1 PDPR

Down-regulated or lower (250):
ABAT ABCA12 ABCB10 ADRA2A AHSA2P ALCAM ANKRD10 ANXA9 AP000769.1 AP1S2 ARGLU1 ARMCX2 ARV1 ASS1 ATP8B2 BIVM BMI1 BNIPL BROX C1QTNF6 C2CD2L C6orf141 CA12 CACNA1D CADM1
CALCOCO1 CANT1 CAP2 CCL28 CCNG2 CCNL2 CD24 CD46 CD47 CD55 CDC20B CERS2 CGGBP1 CHMP2B CLDN1 CLU CRABP2 CREBZF CRIM1 CTSF CUL4A CUL4B CXCL12 CYLD DCPH1
DLG2 DNAJA4 DNASE2 DUSP5 EEF1A2 EFNA1 EGLN3 EHF EIF4A2 ELF3 ELF5 ELOVL2 ENAH ENGASE ENPP4 ENPP5 EPHB3 ERBB2 ESR1 EXOC8 FBP1 FLVCR1 FN3K FOXA1 GALC
GATA3 GJA1 GLS GMFB GPR158 GPR180 GSTM2 H1-2 H2AC6 H2BC21 H2BC5 H2BC8 H3-3A H4C8 HECTD2 HERC2P2 HERC2P3 HERC4 HEXIM1 HOXB2 HOXB3 HS6ST3 HSPH1 IARS2 IFT80
IGFBP5 IGSF3 ITGAV KCNK2 KCNK5 KCNK6 KCNMA1 KCTD15 KCTD3 KCTD6 KHDC4 KIFC2 KITLG KLF8 L3MBTL3 LAMP1 LEPR LGALS8 LIG4 LIPH LMBRD2 LMO4 LMX1B LRRN1 LRRN3
LUC7L3 MAP1A MAP6D1 MCF2L MGP MIA3 MICB MMP16 MR1 MT-ATP6 MT-CO1 MT-CO3 MT-CYB MT-ND1 MT-ND2 MT-ND4 MT-ND4L MT-ND5 MT-ND6 MTATP6P1 MTND2P28 MYORG NAALADL2 NBPF15 NDFIP2
NECTIN4 NEK11 NEK2 NFATC4 NPEPPS NPNT NPY1R NRBP2 NRIP1 NSL1 NSUN5P2 PARD6B PBXIP1 PIP PLA2G4F PLK2 PNISR PPP2R5A PPT1 PRAME PRPF3 PTGES PXK RAB18 RAB27B
RAB29 RAB3D RAB3GAP2 RAP2A RAP2C RBBP8 RBM26 RCOR3 RESF1 RFX5 RGL2 RHOBTB3 RIPOR3 RP11-488L18.4 RSRP1 SATB1 SCAMP1 SCARA3 SCIN SDE2 SEC31B SELENBP1 SEMA3C SERPINI1 SERTAD4
SLC11A2 SLC25A36 SLC40A1 SLC46A3 SLFN13 SLFN5 SMC4 SPART SPOCD1 SPTLC2 SREK1 SRP9 SRSF10 SRSF11 SSTR2 STC1 STC2 STS SULT1A1 SUN1 SYCP2 SYT12 TAF1D TARBP1 TDRD5
TESK2 TFDP1 THBS1 TM9SF2 TMEM106B TMPRSS13 TNFAIP2 TPP2 TRIM3 TSNAX TTC14 TTLL3 TUBG2 UAP1L1 UBL3 UGCG UPF3A VAV3 VPS35L VTCN1 WWC3 ZBED5 ZDHHC23 ZNF251 ZNF692

Gene set: Class Gata3 Reprograms Gain GSE99479 4
Study: GSE99479
